BRD-K76426411
Homo sapiens, Harmonizome dataset LINCS L1000 CMAP Chemical Perturbation Consensus Signatures

Set type: small molecule perturbation
Association: gene-small molecule associations by differential expression of gene following small molecule perturbation
Measurement: gene expression by L1000 assay

Increased expression (271):
HSP90B2P, ITGB5, SDCBP, STK25, DCT, CBR1, CENPF, SUN1, IMMT, PMEL, KATNIP, CD4, BMX, SLC7A7, SSB, SF3B1, PRDM13, TPR, AKAP9, CCR1, RPGR, TPD52, PEX1, NSUN5, CAPN10,
MS4A6A, CREB1, SEPTIN2, FAM184A, KIDINS220, UBL3, SOX10, KRT81, DNAH6, API5, ZBED4, IK, TPX2, PICALM, NAGA, CD14, CAMKV, SENP6, ZNF638, GLYR1, ASPM, INA, NINL, SGSM3, SRGN,
NSUN5P1, PTMA, NAXD, DST, GPR37, CD2AP, NXF2, TTN, CEP55, EFHD1, PRELID3B, APOE, ATAT1, SMC4, WRN, SEC24B, IGFBP5, WASF3, ANKZF1, IGSF3, SLC29A2, CLEC4M, SDC3, PPWD1, TBC1D1,
BTAF1, NR0B1, GIGYF2, APOBEC1, PASK, LRRC8D, RANBP2, DYNC2H1, BCLAF1, COBL, TFAP2A, KCNIP1, SFRP1, CDC50A, C14orf132, PAQR6, MYO6, NFE2L3, GRAMD1B, SEC62, RO60, BMPR2, GGA2, TBC1D4, PPFIA2,
STX1A, DSG2, ACTR3B, STX16, SS18L1, KCTD12, ENO3, N4BP2L2, SERHL2, CPVL, MCUB, ROPN1B, CTAG2, PHF3, CSNK1A1, DDX50, ACSL3, UBXN4, GABBR1, ERBB3, FARP2, GPSM3, ZCCHC2, THUMPD1, RAD21,
NDUFA5, EPB41L2, SPG21, PI4KA, KDM3B, NLRP2, RPS6KA6, NONO, SHTN1, SYMPK, PIK3C2G, NCKAP1L, CCT8, ZSWIM8, ST13, CAMK2B, SDHC, PDS5A, DOCK1, ACTN1, ZNF106, C2CD2L, EIF4H, SV2B, CENPE,
UIMC1, CBS, AMBRA1, SPANXD, AKAP13, PCNP, MBNL1, SLC45A2, PCMTD2, FZD3, EIF4A2, DOCK9, HMGB1, CCNI, ZC3H7A, HJURP, SH2D1A, ERCC6L, POMT1, ERBIN, KHSRP, RANBP9, DNAH9, FMR1, PNISR,
FAF1, NIPBL, ING2, ARHGEF9, SLC11A1, TMCO6, JMJD1C, CD163, TMEM231, NUP62, LRTM1, SNX13, PUM2, LPP, MC4R, PLCB4, FSTL1, ANKH, CLC, PTPRC, MAT1A, RAB6A, CTNNA1, SREK1, CCNL2,
NTS, ETS2, ABTB2, PIK3C2A, TTLL4, MAN1A2, ZNF451, ZIM2, EIF3M, RMND5A, ANKMY1, GLI3, ASIC3, IFT88, PPT1, REPIN1, CBFA2T2, GOLGA7, ICOS, CUL3, PMPCB, PIKFYVE, TTC3, CFAP45, CPNE7,
CLIC4, NDFIP1, DCAF7, AKAP11, KDM7A, GABRB1, CNOT6, RAD54L2, UBXN2B, RIPK4, CD1A, LRRFIP1, RBFOX2, ITGA10, SETX, PRCP, HSP90AA1, RPS4X, SREBF2, ANP32E, MCM2, NEAT1, GSTM1, SYF2, PSMD1,
ACTG2, ZNF146, DHX9, USP1, NAGK, PUM1, PRODH, MAPK8, TYR, SUPT20H, HDHD5, RESF1, RUNX3, KCNN3, PRP4K, GSE1, SEMA3A, ANK3, RNASE2, MAFB, PPME1

Decreased expression (322):
LAMA3 TBXA2R MAPK13 PJA1 TRH AIPL1 SHB GP5 PKD1L1-AS1 ABHD14A STXBP2 SLC2A1 ZNF132 DHRS7B CCL2 DDX52 METTL2B TPH1 CD177 BDKRB1 FLT3 ASPSCR1 UTS2 MAP1LC3C ZNF639
C3orf52 NXPE3 MAP2K5 TMC7 IL26 DENND2D PSPH ADGRF1 DNAJC16 CPB1 SEC61A2 DPM3 PLLP GATC C1orf56 PRF1 KCNK10 TPSAB1 LSM2 OR2B2 C12orf43 CCNJL ZBTB44 PLCXD1 KRT37
GP2 VSIG10 EVA1B VPS50 HERC3 TRMT61A JUN STON1 PLAAT2 POLR3B CBFA2T3 SLC30A10 SLC18A1 BPNT1 DKK1 MS4A12 CDH22 USP46 OPA3 INSL5 FAM174C ANO10 R3HCC1 NDUFAF5 ANKRD1
ZNF157 BEND5 CASS4 ZNF506 TLK2 STAP2 ATOX1 HUNK TBX4 PIH1D1 TMEM115 EPCAM C11orf21 CYP17A1 OR3A2 AKIRIN1 DRAM1 PLSCR2 BAG5 MATN3 AQP8 DDX4 SLCO4C1 TMEM165 ADAMTSL2
RNF125 MCF2L2 EXOSC1 RUNX1 P2RY14 NAT1 ACSL5 PDCL SLC61A1 ZNF493 KCNJ15 ZNF423 DAD1 SOCS7 ALDH1A3 SRR MFAP4 FGF3 TAS2R9 HIGD1B CENPX PI3 IFNAR2 FLAD1 DYNC2LI1
OGFOD3 MAGEB3 TNFSF14 CD244 SPIB MED18 IL3RA USB1 CERS6 PPP3CC CELA2B CCDC28B CRIP1 PIWIL2 ZBED2 SLC6A11 KNL1 NABP1 BCAS1 ELP5 KLHL28 SCGB1D1 SYNE3 ANOS1 AP5S1
PNLIPRP2 GFER SMAGP CSF3 FABP3 ERGIC3 NR2F6 FBXO2 COMMD4 ABHD5 SOX15 SPINT1 SLPI CINP TEX264 ZNF197 PLA2G10 TAS2R4 GUCY1A2 CAVIN3 WNT11 CDCA4 MSH4 CUEDC2 NPY2R
GCNT4 ATG101 LPAR1 ACOX1 GNL3L GATB ZNF362 ENTPD3 THNSL1 GDAP2 MBD5 ZNF35 SVEP1 WDR76 AKAP4 DOCK5 CELA2A PDCD2 RGL1 KXD1 YOD1 SERPINB13 HIF1AN NIBAN1 FBXO22
TNIP2 ROR2 LIPC RBMXL2 CHD2 HUS1 CD160 MPDU1 DHRS3 POLH TUBGCP4 RNLS NOP14 MYG1 SMIM2 SYTL2 MANF HS3ST1 ABCA11P ATF1 MEOX1 EIF5A2 KCNK3 MUC1 RAB8A
PLS1 PDGFD PPP1R12B MPI PDE6B MTERF3 TCTN1 UPK3A PNMT FZD1 DSC2 CA4 STOML1 PLA2G1B KCNK15 CRYGB GPX7 KRT12 OMD TSKS TAF13 CDC14B GLT8D2 GJA8 ADRA2C
ZG16 MTAP GZMH PGK2 GNAI1 EIF5 SNCG STEAP4 SH3PXD2A WFDC1 MMP28 KITLG ABHD18 MPIG6B TMEM208 ZNF79 SNRPB GEMIN6 UBL4A HOXD11 TTLL5 SYCP1 LAMC2 CRACDL CTAGE1
SHCBP1L CFAP70 RARRES2 CYLC2 SSR4 TAS2R16 LSM4 CH25H TTPAL MRPS11 LOC100130331 PGLS RASSF1 EFNB1 FRAS1 SIK2 IMPG1 NEU2 NAA10 PAPPA2 FGF20 HRH2 KDM4D SLC25A31 UNC5B
CDH9 CARTPT RABEPK COX10 CST7 PGCKA1 LRP2 CYP2W1 ABCG4 NABP2 SLC24A1 BMP2 LGALS3BP FAM204A SNUPN PYY NKG7 CIAPIN1 BRINP2 POGLUT1 COX6A1 PEX12
